Organism: Homo sapiens
Source: Enrichr library LINCS L1000 Chem Pert
Set type: genes differentially expressed after treatment with a drug or compound
Resource: https://clue.io/

Up-regulated or higher (47):
- ADH5 (alcohol dehydrogenase 5 (class III), chi polypeptide)
- AGO2 (argonaute RISC catalytic component 2)
- AHNAK (AHNAK nucleoprotein)
- ALDH3A1 (aldehyde dehydrogenase 3 family member A1)
- ANXA11 (annexin A11)
- APEH (acylaminoacyl-peptide hydrolase)
- APOE (apolipoprotein E)
- AQP1 (aquaporin 1 (Colton blood group))
- ARID5B (AT-rich interaction domain 5B)
- ARMC1 (armadillo repeat containing 1)
- ASIC2 (acid sensing ion channel subunit 2)
- ATF1 (activating transcription factor 1)
- ATG9A (autophagy related 9A)
- ATP1A1 (ATPase Na+/K+ transporting subunit alpha 1)
- ATP2C1 (ATPase secretory pathway Ca2+ transporting 1)
- ATP5F1D (ATP synthase F1 subunit delta)
- ATXN10 (ataxin 10)
- ATXN2L (ataxin 2 like)
- BBIP1 (BBSome interacting protein 1)
- BCKDK (branched chain keto acid dehydrogenase kinase)
- BCL10 (BCL10 immune signaling adaptor)
- BICD2 (BICD cargo adaptor 2)
- BMP3 (bone morphogenetic protein 3)
- CDC25B (cell division cycle 25B)
- CENPS (centromere protein S)
- CERS4 (ceramide synthase 4)
- CLDN7 (claudin 7)
- CLN8 (CLN8 transmembrane ER and ERGIC protein)
- CREB3L1 (cAMP responsive element binding protein 3 like 1)
- DIPK2B (divergent protein kinase domain 2B)
- DNAI2 (dynein axonemal intermediate chain 2)
- EHD1 (EH domain containing 1)
- EMC7 (ER membrane protein complex subunit 7)
- ERLIN1 (ER lipid raft associated 1)
- ESR1 (estrogen receptor 1)
- FMO2 (flavin containing dimethylaniline monoxygenase 2)
- GTF2H2B (general transcription factor IIH subunit 2B (pseudogene))
- HDGFL3 (HDGF like 3)
- HNRNPH3 (heterogeneous nuclear ribonucleoprotein H3)
- HOXA11 (homeobox A11)
- NOS3 (nitric oxide synthase 3)
- NRF1 (nuclear respiratory factor 1)
- OR2B2 (olfactory receptor family 2 subfamily B member 2)
- PHKB (phosphorylase kinase regulatory subunit beta)
- PTPRC (protein tyrosine phosphatase receptor type C)
- RAP1GAP (RAP1 GTPase activating protein)
- SYK (spleen associated tyrosine kinase)

Down-regulated or lower (15):
- CEP135 (centrosomal protein 135)
- NPRL3 (NPR3 like, GATOR1 complex subunit)
- CHD5 (chromodomain helicase DNA binding protein 5)
- AMOT (angiomotin)
- RECK (reversion inducing cysteine rich protein with kazal motifs)
- ZNF10 (zinc finger protein 10)
- BMP7 (bone morphogenetic protein 7)
- CD7 (CD7 molecule)
- CREBBP (CREB binding lysine acetyltransferase)
- GZMK (granzyme K)
- VIPAS39 (VPS33B interacting protein, apical-basolateral polarity regulator, spe-39 homolog)
- SOS2 (SOS Ras/Rho guanine nucleotide exchange factor 2)
- CACNB2 (calcium voltage-gated channel auxiliary subunit beta 2)
- CALM1 (calmodulin 1)
- FGA (fibrinogen alpha chain)

Gene list: CPC006 PC3 6H-qs 11-10.0
